Gene set: GSE114883 1 V 4 ROMIDEPSIN HUMAN
Species: Homo sapiens
Database: Enrichr library RummaGEO DrugPerturbations 2025
Study: GSE114883
Set type: genes differentially expressed after treatment with a drug or compound
Resource: https://rummageo.com/

Up-regulated or higher (867):
ABCA1, ABCG1, ABCG4, ABHD17B, ABHD4, ABHD6, ABI2, ACHE, ACO1, ACRBP, ACSBG1, ACSL1, ADAM15, ADAM9, ADAMTS6, ADGRB2, ADGRL1, ADM, ADO, AGPAT1, AGRN, AHDC1, AIG1, AJUBA, AK7,
ALDH4A1, ALDOC, ALS2, AMOT, ANG, ANKRD13B, ANKRD27, ANKRD33B, ANKRD34A, ANKRD42, ANKRD50, ANKRD54, ANKRD9, AP2S1, APLP1, APLP2, APOBEC4, ARG2, ARHGAP33, ARHGAP9, ARHGEF40, ARID3A, ARL13B, ARL3, ARL6,
ARL6IP6, ARMCX2, ASAP3, ATF3, ATG2A, ATG4A, ATOSB, ATOX1, ATP1B1, ATP1B3, ATP23, ATP6V0A1, ATP6V1A, ATP7A, ATP7B, ATRIP, AZIN2, B3GALNT2, B4GALNT1, B4GALT5, BAMBI, BARD1, BATF3, BAZ2A, BBS12,
BCL2L11, BCL6, BCL6B, BCORL1, BEX5, BLVRB, BMF, BMPR2, BNIP3L, BPHL, BRD3OS, BTG3, C17orf107, C19orf67, C1D, C1orf198, C1QL1, C20orf96, C4orf33, C4orf46, CACFD1, CACNB1, CACNB3, CADM4, CALM3,
CAMSAP2, CAMSAP3, CAPN5, CARD19, CASTOR2, CAV1, CAVIN1, CBX1, CBX6, CCDC110, CCDC112, CCDC171, CCDC183, CCDC184, CCDC28B, CCDC74A, CCDC74B, CCDC87, CCDC88A, CCNB1IP1, CCND1, CCNE1, CCNE2, CCNF, CCNG2,
CCP110, CDC42EP4, CDH24, CDK2, CDK5, CDKL2, CDKL5, CDKN1C, CDKN3, CDON, CDPF1, CDR2L, CELSR2, CEP170, CERCAM, CFAP119, CFAP43, CFAP45, CGB7, CGN, CH25H, CHCHD10, CHEK2, CHIT1, CHKA,
CHML, CHRNE, CHST2, CHSY1, CIMIP6, CKAP2, CLCN5, CLDN12, CLDN7, CLEC16A, CLIC4, CLIP2, CLMN, CLSTN3, CLTCL1, CMC2, CMTM4, CNNM4, COASY, COL1A1, COL6A1, CORO1C, CORO6, CPEB4, CPSF4,
CPT1C, CRACR2B, CREB3L4, CREG1, CSRNP1, CTIF, CTNNAL1, CTTNBP2NL, CXADR, CXCL16, CYB5R1, CYFIP2, CYP2R1, CYP2U1, CYSTM1, DACT3, DAD1, DCLRE1B, DDAH2, DDIT4, DENND2C, DENND3, DEPDC7, DEXI, DGCR6L,
DHCR7, DHDH, DHRS7B, DIXDC1, DLL1, DLL3, DLX4, DMAP1, DMXL1, DNAAF19, DNAAF9, DNAI1, DNAJB4, DNAJB5, DNM1, DNM3, DOCK4, DOK4, DONSON, DPF3, DPH3, DPM2, DPYSL2, DRC10, DSEL,
DUSP10, DUSP5, DUSP8, DVL2, DYNC2H1, DYNLL2, DYRK3, EEF1A2, EEIG2, EFNA1, EFNA3, EFNA4, EFNB1, EFNB2, EGR2, EHD4, ELL2, ELMO2, ELOVL3, EML6, ENAH, ENPP2, EPAS1, EPB41L2, EPHA2,
EPOP, EPS8, ETHE1, ETV2, EVI5L, EXOC3L1, EXTL1, EXTL2, EZH2, F11R, FABP5, FAH, FAM131A, FAM131B, FAM135A, FAM184A, FAM220A, FAM229B, FAM234A, FANCG, FARP2, FBXO44, FBXO48, FER, FGD6,
FGF9, FGFR4, FGFRL1, FHOD1, FIGNL1, FKBP14, FKBP7, FKBPL, FNBP1L, FNDC11, FOXD1, FOXP4, FRMD5, FRMD6, FSCN1, FUT5, FXYD1, FXYD7, FZD5, FZD7, GABARAPL1, GABBR1, GADD45A, GALE, GAN,
GAPDH, GATM, GDF11, GFOD1, GGH, GIPC1, GIPR, GJC2, GLO1, GLRX, GM2A, GMNN, GNAZ, GNS, GOLGA6L9, GPC1, GPC2, GPN3, GPR101, GPR148, GPR153, GPSM2, GPX4, GRHL1, GRIN2D,
GRINA, GRK4, GRN, GSTA4, GVQW3, H1-1, H1-5, H2AC11, H2AC12, H2AC25, H2AJ, H2BC13, H2BC14, H2BC15, H2BC17, H2BC26, H2BC4, H2BC9, H3C7, H4C15, HCFC1R1, HCN3, HDAC3, HDGFL2, HDIP1,
HEBP1, HERC5, HES6, HES7, HEY2, HIC1, HIF1A, HILPDA, HIP1, HIRA, HLA-DMA, HLA-DMB, HMG20B, HMGA1, HOMER1, HPX, HS2ST1, HSD17B8, HSF2, HSPA1A, HSPA2, HTATSF1, HYAL2, HYCC1, ID1,
IDH1, IER3, IER5, IFI27, IFI27L1, IFI30, IFT43, IFT56, ILK, IMPA2, INAFM2, ING3, INKA1, INKA2, IPMK, IRAK2, IRF4, IRF6, IRGM, IRGQ, ITM2C, ITPKC, ITSN1, IZUMO4, JADE3,
JAKMIP3, JARID2, JPT1, KANK2, KAZALD1, KCNIP2, KCTD21, KDM1B, KDM5B, KHDRBS3, KHK, KIAA0513, KIAA0930, KIAA1958, KIF20B, KIF3A, KIF5A, KIF5C, KIFC2, KLC3, KLF10, KLHL8, KLLN, KPNA2, L2HGDH,
LACTB, LCA5L, LETM2, LGALS1, LGMN, LIFR, LIMA1, LLGL1, LMLN, LMTK3, LNP1, LOC102724023, LPCAT3, LRRC3, LRTM3, LSM2, LUZP1, LYPD3, LYRM7, LYST, LZTS3, MACIR, MAD2L2, MAML3, MAMLD1,
MAMSTR, MAOA, MAP2K3, MAP3K21, MAP3K8, MAP3K9, MAP4, MAPK15, MAPKAPK2, MAPRE2, MAPRE3, MATCAP1, MATCAP2, MBOAT2, MBOAT7, MDH1B, MEGF9, MERTK, METRNL, MEX3B, MEX3D, MFAP3L, MISP3, MKNK1, MMD,
MMP15, MN1, MNMIP1, MORF4L2, MORN5, MPC2, MPIG6B, MPP2, MPZL1, MRPL55, MSH5, MTCL1, MTFR1L, MTHFR, MYL6B, MYO15A, MYO1A, MYO1E, MYORG, NAB2, NABP1, NAGS, NAMPT, NAT8, NATD1,
NAV2, NBEAL1, NBPF10, NBPF14, NCAPD2, NDC80, NDFIP2, NDRG4, NDUFB3, NECTIN1, NECTIN3, NEDD4L, NEDD8, NEK1, NEO1, NFIA, NFIL3, NFKB2, NGFR, NIBAN2, NIPAL1, NIT1, NKD1, NKD2, NKIRAS1,
NLGN2, NLN, NME7, NOP9, NOTCH2, NPTN, NR4A1, NR4A2, NR4A3, NR6A1, NRGN, NRIP3, NRM, NRSN2, NRTN, NT5M, NTNG2, OAT, ODAD4, OR2H2, OSBPL6, OTUD7B, PABPC1L, PAFAH1B3, PAPSS1,
PAQR4, PARS2, PAXIP1, PCMT1, PCOLCE, PDLIM7, PDXP, PDZD4, PDZD7, PEAK1, PEG10, PEX5, PFKFB2, PFKFB4, PFKM, PGAP1, PGK1, PHF13, PHKG2, PHLDB1, PHLPP1, PHLPP2, PI4K2A, PIK3R2, PIP5KL1,
PITPNA, PJA1, PKIG, PKM, PLA2G15, PLCB3, PLCD3, PLCXD2, PLEKHA8, PLEKHB2, PLEKHG2, PLEKHH3, PLS1, PLXNA1, PLXNA2, PLXNA3, PMEPA1, POLG2, POU2F1, POU4F1, PPFIA3, PPFIA4, PPFIBP1, PPM1J, PPME1,
PPP1R13B, PPP2R5B, PPP4R4, PRADC1, PRCP, PRKAR2B, PRKCA, PRMT5, PRODH, PRPF40B, PRRT2, PRRT3, PRXL2B, PSENEN, PSRC1, PTCH1, PTGER4, PTK2, PTPN12, PTTG1, PWWP3A, QKI, RAB11FIP5, RAB20, RAB23,
RAB24, RAB30, RAB36, RAB3A, RAD9A, RALGAPA2, RAP2A, RAPH1, RASGEF1B, RASSF4, RBFOX2, RCN3, RCOR2, REPS2, RFX2, RGMB, RGS9BP, RHOBTB2, RIMKLB, RIMS3, RMDN3, RMI1, RNASE4, RND2, RNF130,
RNF152, RNF24, RNFT2, ROGDI, RPA3, RPAP3, RPS6KA5, RRAGD, RRAS, RTN2, RTN3, RTN4RL1, SAMD1, SAP30, SAPCD2, SBF2, SCD, SCML2, SCPEP1, SCRN3, SDK1, SEMA6C, SEPTIN3, SEPTIN4, SERAC1,
SERPINI1, SERTAD3, SEZ6L2, SH2B2, SHB, SHC4, SHF, SIAH3, SIRT3, SLC12A2, SLC16A1, SLC16A11, SLC25A23, SLC26A6, SLC29A1, SLC2A3, SLC31A1, SLC31A2, SLC35D4, SLC35E4, SLC37A4, SLC39A6, SLC41A2, SLC4A11, SLC4A8,
SLC66A2, SLC6A4, SLC6A8, SLC9A7, SLC9C2, SLX4, SMAD6, SMARCD3, SMC1B, SMCO3, SMIM10L2B, SMTN, SNAPC1, SNAPC2, SNN, SNTA1, SNX30, SORBS1, SOX12, SOX4, SPA17, SPAG4, SPATS2, SPRED1, SPRY1,
SPTBN4, SRGAP2, SSX2IP, ST3GAL5, STARD3NL, STARD9, STAT1, STK32C, STMN1, STPG1, STRADB, STRBP, STX1A, STX3, STX6, STXBP1, SV2A, SWAP70, SYAP1, SYT12, TAC3, TANC2, TBC1D16, TBC1D2, TBC1D20,
TCF19, TCF7L2, TCP1, TEAD1, TEAD3, TENT5C, TEX2, TEX30, TFEB, TIGD3, TIGD4, TIMP2, TLE6, TLN2, TM7SF2, TMC3, TMC4, TMCC2, TMEM109, TMEM169, TMEM170B, TMEM25, TMEM256, TMEM38A, TMEM52,
TMEM67, TMEM68, TMEM86A, TNF, TNFRSF12A, TOP2A, TOX2, TPMT, TPPP, TRAF4, TRIM3, TRIM36, TRIM7, TRIP10, TRNP1, TRPM5, TSEN34, TSHZ3, TSPAN7, TSPAN9, TTC21A, TTC7A, TTC8, TTLL10, TUBB2A,
TUBB4A, TUBG1, TUFM, TUFT1, TULP3, TXNDC16, UBE2H, UBL4A, UBR7, UBTD1, UBTD2, UBXN10, ULBP2, UNC119, UNC13B, USP30, USP37, USP49, USP54, USP6NL, VASP, VAT1, VAV2, VDR, VSIG10L,
VWA1, WASF1, WDR19, WDR31, WDR47, WDR7, WHRN, WIPI1, WNK2, WNK3, YAP1, YBX2, YPEL4, ZBED4, ZCCHC17, ZCCHC24, ZDHHC9, ZFTA, ZHX3, ZMAT3, ZMIZ2, ZMYM2, ZMYND19, ZNF184, ZNF197,
ZNF250, ZNF280C, ZNF311, ZNF324B, ZNF491, ZNF670, ZNF703, ZNF768, ZNF778, ZNF782, ZNF789, ZNF821, ZNF878, ZNRF3, ZSCAN2, ZSCAN22, ZSWIM6

Down-regulated or lower (1121):
ABCC4 ABHD14A ABR ACIN1 ACOT2 ACSL5 ACSL6 ACSS1 ACTR3C ADCY7 ADI1 ADORA2A ADPRH AFG1L AGMAT AGO4 AK5 AKAP10 AKAP13 AKAP8 AKAP9 AKNA AKT1S1 ALDH16A1 ALDH5A1
ALG13 ALG8 ALKBH3 ALKBH8 AMMECR1 AMPD3 ANAPC13 ANGEL2 ANK3 ANKAR ANKH ANKMY1 ANKRD44 ANP32B AP1G2 AP4S1 AP5M1 AP5S1 APBA2 APBB1IP APH1A APOBEC3G APOBR APOL3 APOL6
AQP3 ARAF ARAP1 ARAP2 ARB2A ARFGEF1 ARFGEF2 ARHGAP1 ARHGAP15 ARHGAP25 ARHGAP27 ARHGAP30 ARHGAP45 ARHGAP9 ARHGDIB ARHGEF1 ARHGEF11 ARHGEF18 ARHGEF19 ARHGEF5 ARHGEF6 ARID1B ARMC6 ARPC3 ARTN
ASB1 ASH2L ASXL1 ATF5 ATG13 ATM ATP10A ATP5MC2 ATP6V1E2 ATXN10 ATXN7 ATXN7L1 AUP1 AURKAIP1 AUTS2 AVEN AZIN2 B3GALT2 B3GALT4 B3GALT6 B3GLCT B9D2 BAZ2B BCLAF1 BDH1
BDP1 BICRAL BID BIN1 BIN2 BLM BMP1 BOD1 BORCS7 BPTF BRCA1 BRD1 BRD9 BRPF3 BTBD6 BTN2A1 BTN3A3 C11orf68 C12orf43 C16orf54 C1orf162 C1orf54 C22orf23 C2CD2 C5orf58
CACNA2D4 CAMK4 CAPN1 CAPN2 CARD11 CARD6 CARD8 CARMIL2 CASD1 CASP1 CASP4 CBLL1 CBY2 CC2D1B CCAR1 CCDC146 CCDC59 CCL28 CCM2 CCND3 CCNDBP1 CCNI2 CCR6 CD2 CD247
CD28 CD3D CD3E CD4 CD40LG CD44 CD52 CD53 CD6 CD79B CD84 CD96 CDC25B CDC42SE1 CDK13 CDK5RAP2 CDKAL1 CDKN1B CDV3 CELF2 CEP120 CERK CERKL CERS2 CES2
CFAP97 CFLAR CFP CHD3 CHIC1 CHST10 CHST14 CHTOP CIDEB CIRBP CIZ1 CLDN15 CLEC1B CLEC2D CLIP1 CLIP4 CLK4 CLN3 CMPK1 CNOT2 CNPY3 CNST COA3 COG7 COIL
COLEC11 COMMD10 COMMD7 COMT COPG1 COQ6 CORO1A COX10 COX19 CPLANE1 CPQ CRACR2A CREBBP CRTAP CRTC1 CSDE1 CSGALNACT1 CST7 CTCF CTDSP2 CTSO CTSS CUL1 CUL5 CUL7
CWF19L2 CXCR4 CXCR5 CYB561D2 CYP20A1 CYTH1 CYTIP CZIB DAND5 DAZAP2 DCAF8 DCTD DDOST DDRGK1 DDX17 DDX19B DDX39B DDX3Y DDX5 DDX54 DDX60 DEF6 DELE1 DENND1C DENND2D
DENND4B DERA DERL1 DERL3 DGKA DGLUCY DHRS4 DHRSX DHX35 DHX37 DICER1 DIDO1 DIP2C DIS3L DMAP1 DMTF1 DNAH1 DNAJA4 DNAJB14 DNAJC5 DNASE1L1 DOCK10 DOCK11 DOCK2 DOCK8
DPEP2 DPH2 DPP3 DRC2 DTX3L DUS3L DUSP16 DUT DXO DYRK1A DYRK2 E2F3 ECHDC2 ECPAS ECSIT EDEM1 EIF2AK2 EIF2AK3 EIF2B5 EIF2D EIF4G2 EIF5 ELF2 ELK4 ELP6
EMB EMG1 EML3 EMP3 ENTHD1 EPC1 EPC2 EPHA4 ERCC6 ERCC6L2 ERMAP ERP27 ESR1 ESYT1 ETS1 EVI2B EVL EXOSC10 FAIM FAM169A FAM217B FANCD2 FARS2 FBLN7 FBXL17
FBXO4 FBXO5 FBXO7 FBXW4 FCMR FERMT3 FEZ2 FGD3 FIS1 FIZ1 FKBP11 FKRP FLOT2 FMNL1 FNBP4 FNDC3A FOXP3 FRG2B FSAF1 FUCA2 FUT4 FYB1 FYRD1 GABPA GABPB2
GALC GATAD1 GBE1 GBP4 GCNT4 GDNF GEN1 GIMAP2 GIMAP5 GIMAP6 GIMAP7 GLYCTK GMEB2 GMFG GMIP GMPPA GPA33 GPATCH4 GPR171 GPR174 GPR183 GPSM3 GPX7 GRAMD1B GRAP
GRAP2 GRAPL GRK2 GTF2IRD2B GTF3A GTF3C2 GTF3C3 GTF3C6 GZMM HAVCR1 HCFC1 HCLS1 HDAC7 HECTD1 HENMT1 HERC3 HERC6 HEXA HGSNAT HIPK3 HMGB1 HMGN2 HNRNPA2B1 HNRNPH1 HNRNPK
HNRNPL HNRNPU HNRNPUL1 HPS1 HSD17B11 HSF5 HSPA1L HYI IBTK ICAM3 IFI35 IFITM1 IKZF1 IKZF3 IL10RA IL12RB1 IL16 IL18BP IL18RAP IL24 IL27RA IL6R IL7R ING5 INO80
INO80D INPP5D INSYN2B INTS3 INTS6L INTS7 IPCEF1 IPO8 IQSEC1 IRAK1 IRF2BP2 IRF9 ISG20 ITCH ITFG2 ITGA4 ITGA5 ITGAL ITK ITM2B ITPA ITSN2 IVD JADE1 JADE2
JAK3 JAML JRK KALRN KAT2B KAT5 KAT6B KAT7 KCNA3 KCNAB2 KCNMB3 KDELR3 KDM2B KDM3B KDM8 KHNYN KIAA1143 KLF2 KLF3 KLF6 KLHDC7B KLHL27 KLHL34 KLHL42 KLHL9
KMT5B KRIT1 KRTAP29-1 L3MBTL2 LANCL1 LAPTM5 LARP7 LARS2 LAX1 LCK LCP2 LEMD2 LEPROTL1 LGALS3BP LGALS8 LGALS9 LIMD2 LIMK2 LIN9 LITAF LMO7 LPAR2 LPAR5 LPXN LRCH3
LRP10 LRRN3 LSP1 LTAP1 LTB LUC7L2 LY9 LZTS2 MAF1 MAML2 MAN2A1 MAN2A2 MAN2B2 MAP3K1 MAP4K1 MAPK13 MARCHF10 MARCHF6 MAU2 MAZ MBNL3 MCCC2 MCM3AP MCM5 MCPH1
MCRS1 MCUB MDFIC MED15 MED24 MEGF6 MEI1 METAP1D METTL4 MFNG MFSD6 MGAT4A MICALL1 MLH3 MLKL MLLT6 MMADHC MMP24OS MON2 MPDU1 MPPE1 MRPL11 MRPL38 MRPL45 MRPL9
MRPS18B MSANTD3 MSL2 MSL3 MTBP MTIF2 MTMR1 MTMR2 MTR MTSS1 MTX1 MTX3 MX2 MYC MYDGF MYLK4 MYO15B MYO1F MZF1 N4BP2L2 NAALADL1 NAGPA NAP1L4 NAXD NCF4
NCKAP1L NCOA2 NCOA7 NCOR2 NCSTN NDUFS2 NECAP2 NELFCD NEMF NEMP2 NF1 NFYC NHEJ1 NHLRC1 NHLRC3 NIPAL2 NIPSNAP2 NLRC3 NLRP1 NLRP4 NMI NOD1 NOL12 NOM1 NR1D2
NR1H2 NR2C2 NRDE2 NRROS NSD1 NSMAF NSUN3 NSUN4 NT5C NT5C1B-RDH14 NUBP2 NUF2 NUFIP2 NUMA1 NUP205 OCIAD1 OFD1 OGFOD3 OPA3 OXNAD1 P2RX4 P2RY10 P4HTM PAN3 PARP12
PARP14 PARP15 PARP3 PARP4 PARP8 PARPBP PARVG PATZ1 PCBD1 PCCB PCED1A PCF11 PCIF1 PDE3B PDE4D PDE6B PDHB PDIA6 PDLIM2 PDSS2 PDZD11 PEMT PER3 PET100 PEX2
PFDN1 PGAP3 PGBD2 PGGT1B PGLS PHACTR2 PHC3 PHF11 PHF19 PHF2 PHF8 PICK1 PIGB PIGG PIGO PIK3CA PIK3CG PIK3IP1 PIK3R1 PITPNC1 PIWIL4 PLAC8 PLCB2 PLCL2 PLEKHA3
PLEKHB1 PLOD3 PLPP5 PMEL PMF1-BGLAP PMM2 PMPCB PNKD PNRC2 POGK POGLUT3 POLE4 POMK POU6F1 PPCS PPIB PPIE PPP3CC PPP4R3A PPWD1 PRDM10 PRDM11 PRKACB PRKAR1B PRKCA
PRKCH PRKCQ PROC PRORP PRPF38B PRR33 PSMB10 PSMB8 PSTPIP1 PTER PTMA PTPN2 PTPN4 PTPN6 PTPRC PTPRCAP PTPRU PTRHD1 PUM2 PVRIG PYCARD PYHIN1 PYM1 QRSL1 QTRT1
RAB11FIP2 RAB43 RABEP2 RABGGTA RABIF RABL3 RAD51D RAPGEF6 RASA2 RASA3 RASAL3 RASGRF2 RASGRP1 RASGRP2 RASSF3 RBM10 RBM19 RBM22 RBM23 RBM25 RBM3 RBM33 RBM39 RBM5 RBMX
RBX1 RCAN3 RCC1L RCCD1 RCN1 RCSD1 RDH5 RERE RESF1 RETREG3 RFFL RGCC RGS14 RHOH RIN3 RINL RIOX1 RIPK3 RIPOR2 RMDN2 RNASE3 RNASEH2B RNASEL RNF103-CHMP3 RNF125
RNPEPL1 RPAP1 RPRD2 RPTOR RPUSD4 RRP15 RSRC2 RTKN2 RTL6 RTP4 RUFY1 RYR3 S100A13 S100A4 S100A6 S1PR1 S1PR4 SAFB2 SAMD3 SAMD9 SAMHD1 SAMM50 SASH3 SATB1 SCAF11
SCAF8 SCML4 SCRN2 SDR42E1 SEC23IP SEC61A1 SELENOH SELL SELPLG SEMA6A SENP6 SEPSECS SEPTIN8 SERPINB1 SETD4 SETDB1 SFI1 SFSWAP SGF29 SGK3 SGPL1 SGSH SH2D1A SH3KBP1 SHISA5
SHISAL2A SHLD1 SIDT1 SLA2 SLAMF1 SLC12A6 SLC16A7 SLC22A5 SLC25A26 SLC25A43 SLC27A3 SLC35C1 SLC35D2 SLC35H1 SLC36A4 SLC38A1 SLC38A5 SLC3A2 SLC5A10 SLC6A16 SLC7A6 SLC8B1 SLC9B2 SLFN12L SLFN14
SLTM SMAD4 SMAGP SMARCAL1 SMARCB1 SMC1A SMG5 SMIM19 SMYD2 SMYD5 SNAPC5 SNRNP35 SNRPN SNTB1 SNX20 SNX33 SNX9 SORBS3 SORL1 SOX30 SPAG7 SPATA13 SPATA20 SPCS2 SPCS3
SPNS1 SPOCK2 SPOP SPRYD4 SRC SREK1 SRSF1 SRSF5 SRSF6 SRSF7 SRSF8 ST20-MTHFS ST3GAL1 ST6GAL1 STAG2 STAM2 STAT4 STAT5A STAT5B STAT6 STING1 STK11IP STK38 STXBP5 SULT1B1
SUMO2 SUN2 SUPT3H SUSD1 SVIL SYCP2 SYNE1 SYNE3 SYNJ2BP SYS1 TACC3 TAF1 TAGAP TANGO6 TAPBPL TARP TASOR TBC1D10C TBC1D5 TBC1D9B TBXAS1 TCERG1 TCF25 TCF7 TCP11L2
TDRD3 TEN1 TENM1 TESPA1 TET2 TGFBR2 TGIF1 THEMIS THUMPD2 TIAM1 TIGIT TIMCC TIMD4 TIMP1 TIRAP TLE5 TLK1 TLR1 TM2D1 TMBIM4 TMC6 TMC8 TMCO4 TMEM154 TMEM164
TMEM168 TMEM18 TMEM185B TMEM204 TMEM209 TMEM214 TMEM216 TMEM229B TMEM258 TMEM268 TMEM272 TMEM35B TMEM62 TMEM63A TMEM87A TMEM94 TNFRSF14 TNFRSF1A TNFRSF25 TNFSF12 TNFSF13B TNFSF8 TNRC18 TOE1 TPM2
TRABD2A TRAF1 TRAF3IP2 TRAF3IP3 TRANK1 TRAPPC10 TRAT1 TREML2 TRIM21 TRIM22 TRIM44 TRIM56 TRIM8 TRIOBP TRIP12 TRIP6 TRMO TRMT11 TRMT2B TRMT61A TRMU TRPC4AP TRPV2 TSC1 TSLIG3C
TTC14 TTC16 TTC22 TTC27 TTC31 TTC39C TTLL3 TUBGCP3 TXK TXNDC15 TXNRD2 TYW3 U2AF2 UBA7 UBASH3A UBE2J1 UBE2Q1 UBE2Q2 UBE2Z UBTF UBXN8 UFC1 ULK3 UNC13D UNK
UQCC1 URGCP URM1 USF2 USF3 USP5 USP9Y UTP20 UTRN UTY VILL VNN2 VPS35L VPS51 VPS52 VPS54 VRK2 VSIG1 WAS WDR11 WDR13 WDR33 WDR45 WIPF1 WSB1
WSB2 WWOX XBP1 XIAP XPO4 YARS2 YDJC YJU2 ZAP70 ZBED1 ZBED11 ZBED5 ZBTB1 ZBTB14 ZBTB18 ZBTB3 ZBTB33 ZBTB38 ZC3H7B ZC3HC1 ZCCHC10 ZCCHC4 ZCWPW1 ZDHHC21 ZFAT
ZFP37 ZFP64 ZFX ZFY ZHX2 ZMYND11 ZMYND8 ZNF101 ZNF202 ZNF226 ZNF236 ZNF24 ZNF274 ZNF280D ZNF33A ZNF33B ZNF354C ZNF362 ZNF383 ZNF41 ZNF414 ZNF469 ZNF507 ZNF518A ZNF582
ZNF619 ZNF621 ZNF630 ZNF653 ZNF655 ZNF671 ZNF675 ZNF688 ZNF689 ZNF708 ZNF721 ZNF747 ZNF783 ZNF787 ZNF830 ZNF85 ZNHIT6 ZSCAN29 ZWINT ZXDA ZZZ3
